Gene list: CRCGN009_HEPG2_24H:N24
Species: Homo sapiens
Database: Harmonizome dataset Carcinogenome Chemical Perturbation Carcinogenicity Signatures
Description: auramine-o 1.24 um perturbation at 24 h in HEPG2 (Carcinogenome)
Set type: small molecule perturbation
Association: gene-small molecule perturbation associations by differential expression of gene following small molecule perturbation
Measurement: gene expression by L1000 assay

Increased expression (25):
- INPP4B (inositol polyphosphate-4-phosphatase type II B)
- SNAP25 (synaptosome associated protein 25)
- LCN2 (lipocalin 2)
- SFTPB (surfactant protein B)
- CYCS (cytochrome c, somatic)
- GPER1 (G protein-coupled estrogen receptor 1)
- RPP38 (ribonuclease P/MRP subunit p38)
- SQOR (sulfide quinone oxidoreductase)
- EAPP (E2F associated phosphoprotein)
- CDC45 (cell division cycle 45)
- ZW10 (zw10 kinetochore protein)
- E2F2 (E2F transcription factor 2)
- CISD1 (CDGSH iron sulfur domain 1)
- STXBP2 (syntaxin binding protein 2)
- RAB11FIP1 (RAB11 family interacting protein 1)
- H2BC12 (H2B clustered histone 12)
- SATB1 (SATB homeobox 1)
- TIAM1 (TIAM Rac1 associated GEF 1)
- MAP7 (microtubule associated protein 7)
- NUDT9 (nudix hydrolase 9)
- TEX10 (testis expressed 10)
- KIAA0232 (KIAA0232)
- CCP110 (centriolar coiled-coil protein 110)
- HLA-DRA (major histocompatibility complex, class II, DR alpha)
- INPP1 (inositol polyphosphate-1-phosphatase)

Decreased expression (26):
- IARS2 (isoleucyl-tRNA synthetase 2, mitochondrial)
- CDC20 (cell division cycle 20)
- DNAJA3 (DnaJ heat shock protein family (Hsp40) member A3)
- OXA1L (OXA1L mitochondrial inner membrane insertase)
- HYOU1 (hypoxia up-regulated 1)
- IDH1 (isocitrate dehydrogenase (NADP(+)) 1)
- FGFR4 (fibroblast growth factor receptor 4)
- LDHD (lactate dehydrogenase D)
- CASP7 (caspase 7)
- VDAC1 (voltage dependent anion channel 1)
- MSRA (methionine sulfoxide reductase A)
- DHRS7 (dehydrogenase/reductase 7)
- CCNB2 (cyclin B2)
- VAT1 (vesicle amine transport 1)
- TRAP1 (TNF receptor associated protein 1)
- AADAC (arylacetamide deacetylase)
- NRIP1 (nuclear receptor interacting protein 1)
- STMN1 (stathmin 1)
- TCF21 (transcription factor 21)
- RBM15B (RNA binding motif protein 15B)
- CCNB1 (cyclin B1)
- STAT1 (signal transducer and activator of transcription 1)
- PPOX (protoporphyrinogen oxidase)
- HMGCS1 (3-hydroxy-3-methylglutaryl-CoA synthase 1)
- OTC (ornithine transcarbamylase)
- PLA2G7 (phospholipase A2 group VII)
